# CPC006 HCC515 24H-parthenolide-20.0

Organism: Homo sapiens
Source: Enrichr library LINCS L1000 Chem Pert
Set type: genes differentially expressed after treatment with a drug or compound
Resource: https://clue.io/

Up-regulated or higher (24):
- SYNGR3 (synaptogyrin 3)
- GAPDH (glyceraldehyde-3-phosphate dehydrogenase)
- NTRK2 (neurotrophic receptor tyrosine kinase 2)
- AGPAT2 (1-acylglycerol-3-phosphate O-acyltransferase 2)
- ADRB3 (adrenoceptor beta 3)
- AASS (aminoadipate-semialdehyde synthase)
- MT1G (metallothionein 1G)
- MAP2K2 (mitogen-activated protein kinase kinase 2)
- MEIS3P1 (Meis homeobox 3 pseudogene 1)
- GHR (growth hormone receptor)
- OGT (O-linked N-acetylglucosamine (GlcNAc) transferase)
- NCR3 (natural cytotoxicity triggering receptor 3)
- NBR1 (NBR1 autophagy cargo receptor)
- ZNF83 (zinc finger protein 83)
- PMAIP1 (phorbol-12-myristate-13-acetate-induced protein 1)
- HTR5A (5-hydroxytryptamine receptor 5A)
- APOC4 (apolipoprotein C4)
- PTK2B (protein tyrosine kinase 2 beta)
- BRCA2 (BRCA2 DNA repair associated)
- EPHA3 (EPH receptor A3)
- RFPL2 (ret finger protein like 2)
- PMM2 (phosphomannomutase 2)
- ZNF821 (zinc finger protein 821)
- ERBB3 (erb-b2 receptor tyrosine kinase 3)

Down-regulated or lower (25):
ARHGAP33, ITGBL1, LMF2, ETF1, HSPA1A, COPB2, SPAG7, UBE3C, ATG4B, ADAMTS2, CDKN2D, ASMT, PUF60, AKT1, NPTN, DDAH1, MIR9-1HG, EXT2, COL10A1, GPR161, EN1, CD24, AURKA, ARHGAP35, TNFRSF21
